Organism: Homo sapiens
Source: Harmonizome dataset CMAP Signatures of Differentially Expressed Genes for Small Molecules
Set type: small molecule perturbation
Association: gene-small molecule associations by differential expression of gene following small molecule perturbation
Measurement: gene expression by microarray

Increased expression (98):
- ADM (adrenomedullin)
- AHI1 (Abelson helper integration site 1)
- ARC (activity regulated cytoskeleton associated protein)
- ATF3 (activating transcription factor 3)
- BCL3 (BCL3 transcription coactivator)
- BCOR (BCL6 corepressor)
- BHLHE41 (basic helix-loop-helix family member e41)
- BIRC3 (baculoviral IAP repeat containing 3)
- C3 (complement C3)
- CCNL1 (cyclin L1)
- CD83 (CD83 molecule)
- CSF1 (colony stimulating factor 1)
- CYP1A1 (cytochrome P450 family 1 subfamily A member 1)
- CYP1B1 (cytochrome P450 family 1 subfamily B member 1)
- DHRS2 (dehydrogenase/reductase 2)
- DLX2 (distal-less homeobox 2)
- DPY19L2P2 (DPY19L2 pseudogene 2)
- DUSP1 (dual specificity phosphatase 1)
- DUSP6 (dual specificity phosphatase 6)
- EFNA1 (ephrin A1)
- EGR1 (early growth response 1)
- ELF3 (E74 like ETS transcription factor 3)
- ENO3 (enolase 3)
- EPHA2 (EPH receptor A2)
- FOS (Fos proto-oncogene, AP-1 transcription factor subunit)
- FRMD4B (FERM domain containing 4B)
- FSTL3 (follistatin like 3)
- GADD45B (growth arrest and DNA damage inducible beta)
- GADD45G (growth arrest and DNA damage inducible gamma)
- H1-2 (H1.2 linker histone, cluster member)
- H2AC6 (H2A clustered histone 6)
- H2AJ (H2A.J histone)
- H3C10 (H3 clustered histone 10)
- H3C2 (H3 clustered histone 2)
- H4C3 (H4 clustered histone 3)
- H4C8 (H4 clustered histone 8)
- HES1 (hes family bHLH transcription factor 1)
- HOXC13 (homeobox C13)
- HROB (homologous recombination factor with OB-fold)
- ICAM1 (intercellular adhesion molecule 1)
- ICOSLG (inducible T cell costimulator ligand)
- ID1 (inhibitor of DNA binding 1)
- ID2 (inhibitor of DNA binding 2)
- ID3 (inhibitor of DNA binding 3)
- ID4 (inhibitor of DNA binding 4)
- IER2 (immediate early response 2)
- IKBKE (inhibitor of nuclear factor kappa B kinase subunit epsilon)
- IL6 (interleukin 6)
- IRF1 (interferon regulatory factor 1)
- ITGAM (integrin subunit alpha M)
- JUN (Jun proto-oncogene, AP-1 transcription factor subunit)
- JUNB (JunB proto-oncogene, AP-1 transcription factor subunit)
- KDM6B (lysine demethylase 6B)
- KLF10 (KLF transcription factor 10)
- KMO (kynurenine 3-monooxygenase)
- LTB (lymphotoxin beta)
- MAFF (MAF bZIP transcription factor F)
- N4BP2L2 (NEDD4 binding protein 2 like 2)
- NFKBIA (NFKB inhibitor alpha)
- NFKBIE (NFKB inhibitor epsilon)
- NKX3-1 (NK3 homeobox 1)
- NR4A3 (nuclear receptor subfamily 4 group A member 3)
- NSUN6 (NOP2/Sun RNA methyltransferase 6)
- PER1 (period circadian regulator 1)
- PHLDA1 (pleckstrin homology like domain family A member 1)
- PLA2G4C (phospholipase A2 group IVC)
- PLAU (plasminogen activator, urokinase)
- PPP1R15A (protein phosphatase 1 regulatory subunit 15A)
- PSMB9 (proteasome 20S subunit beta 9)
- PSPC1 (paraspeckle component 1)
- RELB (RELB proto-oncogene, NF-kB subunit)
- RIPK4 (receptor interacting serine/threonine kinase 4)
- RND1 (Rho family GTPase 1)
- S100A8 (S100 calcium binding protein A8)
- SFPQ (splicing factor proline and glutamine rich)
- SH3TC1 (SH3 domain and tetratricopeptide repeats 1)
- SIRT4 (sirtuin 4)
- SLC12A7 (solute carrier family 12 member 7)
- SLC2A6 (solute carrier family 2 member 6)
- SLC9A8 (solute carrier family 9 member A8)
- SNAPC4 (small nuclear RNA activating complex polypeptide 4)
- SPRY4 (sprouty RTK signaling antagonist 4)
- SRCAP (Snf2 related CREBBP activator protein)
- TAP1 (transporter 1, ATP binding cassette subfamily B member)
- TEX14 (testis expressed 14, intercellular bridge forming factor)
- TNF (tumor necrosis factor)
- TNFAIP2 (TNF alpha induced protein 2)
- TNFAIP3 (TNF alpha induced protein 3)
- TUFT1 (tuftelin 1)
- TXNIP (thioredoxin interacting protein)
- ZMYM5 (zinc finger MYM-type containing 5)
- ZNF335 (zinc finger protein 335)
- ZNF408 (zinc finger protein 408)
- ZNF44 (zinc finger protein 44)
- ZNF442 (zinc finger protein 442)
- ZNF750 (zinc finger protein 750)
- ZNF764 (zinc finger protein 764)
- ZNF79 (zinc finger protein 79)

Decreased expression (98):
- UBL3 (ubiquitin like 3)
- GTF3C3 (general transcription factor IIIC subunit 3)
- FAM3C (FAM3 metabolism regulating signaling molecule C)
- ANKRD40 (ankyrin repeat domain 40)
- SLC35F5 (solute carrier family 35 member F5)
- USB1 (U6 snRNA biogenesis phosphodiesterase 1)
- SLC38A1 (solute carrier family 38 member 1)
- GLCE (glucuronic acid epimerase)
- CCNG1 (cyclin G1)
- SLC44A1 (solute carrier family 44 member 1)
- CDC50A (cell division cycle 50 P4-ATPase accessory subunit A)
- SKA1 (spindle and kinetochore associated complex subunit 1)
- SERINC5 (serine incorporator 5)
- APH1B (aph-1B gamma-secretase subunit)
- OSGEPL1 (O-sialoglycoprotein endopeptidase like 1)
- CENPQ (centromere protein Q)
- PCMTD2 (protein-L-isoaspartate (D-aspartate) O-methyltransferase domain containing 2)
- GAN (gigaxonin)
- MCM3AP-AS1 (MCM3AP antisense RNA 1)
- AGPAT5 (1-acylglycerol-3-phosphate O-acyltransferase 5)
- ZMAT3 (zinc finger matrin-type 3)
- DKK1 (dickkopf Wnt signaling pathway inhibitor 1)
- PCDHB3 (protocadherin beta 3)
- ASAP1-IT1 (ASAP1 intronic transcript 1)
- DYNC2H1 (dynein cytoplasmic 2 heavy chain 1)
- GINS4 (GINS complex subunit 4)
- PROCR (protein C receptor)
- C1GALT1C1 (C1GALT1 specific chaperone 1)
- PLEKHO1 (pleckstrin homology domain containing O1)
- FAM114A1 (family with sequence similarity 114 member A1)
- ARB2A (ARB2 cotranscriptional regulator A)
- UNKL (unk like zinc finger)
- ANXA1 (annexin A1)
- ECI2 (enoyl-CoA delta isomerase 2)
- SOWAHC (sosondowah ankyrin repeat domain family member C)
- DEGS1 (delta 4-desaturase, sphingolipid 1)
- ZFYVE21 (zinc finger FYVE-type containing 21)
- SCD (stearoyl-CoA desaturase)
- EIF2S3 (eukaryotic translation initiation factor 2 subunit gamma)
- HELLS (helicase, lymphoid specific)
- SKI (SKI proto-oncogene)
- RNF130 (ring finger protein 130)
- PDZD8 (PDZ domain containing 8)
- GET1 (guided entry of tail-anchored proteins factor 1)
- TFDP1 (transcription factor Dp-1)
- FZD3 (frizzled class receptor 3)
- NETO2 (neuropilin and tolloid like 2)
- ADGRA3 (adhesion G protein-coupled receptor A3)
- TMEM230 (transmembrane protein 230)
- INSIG1 (insulin induced gene 1)
- AGAP1 (ArfGAP with GTPase domain, ankyrin repeat and PH domain 1)
- RP2 (RP2 activator of ARL3 GTPase)
- EGR3 (early growth response 3)
- AMIGO2 (adhesion molecule with Ig like domain 2)
- SELENOT (selenoprotein T)
- ERMP1 (endoplasmic reticulum metallopeptidase 1)
- CMAS (cytidine monophosphate N-acetylneuraminic acid synthetase)
- SACS (sacsin molecular chaperone)
- BCL9 (BCL9 transcription coactivator)
- HMGB3 (high mobility group box 3)
- SYTL2 (synaptotagmin like 2)
- LGR4 (leucine rich repeat containing G protein-coupled receptor 4)
- SMUG1 (single-strand-selective monofunctional uracil-DNA glycosylase 1)
- RWDD3 (RWD domain containing 3)
- POLR2F (RNA polymerase II, I and III subunit F)
- GPX2 (glutathione peroxidase 2)
- LIPA (lipase A, lysosomal acid type)
- RNF38 (ring finger protein 38)
- SLC38A2 (solute carrier family 38 member 2)
- PIK3CA (phosphatidylinositol-4,5-bisphosphate 3-kinase catalytic subunit alpha)
- SLC20A2 (solute carrier family 20 member 2)
- PRR14L (proline rich 14 like)
- PRKAR2B (protein kinase cAMP-dependent type II regulatory subunit beta)
- B3GNT1
- RSL24D1 (ribosomal L24 domain containing 1)
- SMPDL3B (sphingomyelin phosphodiesterase acid like 3B)
- SUPT16H (SPT16 homolog, facilitates chromatin remodeling subunit)
- MXRA7 (matrix remodeling associated 7)
- ABCD3 (ATP binding cassette subfamily D member 3)
- AGPAT3 (1-acylglycerol-3-phosphate O-acyltransferase 3)
- FPGT (fucose-1-phosphate guanylyltransferase)
- CD9 (CD9 molecule)
- ARPC1A (actin related protein 2/3 complex subunit 1A)
- OGFRL1 (opioid growth factor receptor like 1)
- PKIA (cAMP-dependent protein kinase inhibitor alpha)
- PRDX3 (peroxiredoxin 3)
- CRYZ (crystallin zeta)
- PIM2 (Pim-2 proto-oncogene, serine/threonine kinase)
- HSPA8 (heat shock protein family A (Hsp70) member 8)
- TMEM123 (transmembrane protein 123)
- PMP22 (peripheral myelin protein 22)
- GDE1 (glycerophosphodiester phosphodiesterase 1)
- SLC9A2 (solute carrier family 9 member A2)
- FAM20B (FAM20B glycosaminoglycan xylosylkinase)
- HSPA2 (heat shock protein family A (Hsp70) member 2)
- ALKBH4 (alkB homolog 4, lysine demethylase)
- DNAJA1 (DnaJ heat shock protein family (Hsp40) member A1)
- MAT2A (methionine adenosyltransferase 2A)

Set: emetine-4827
